Organism: Homo sapiens
Source: Enrichr library LINCS L1000 Chem Pert
Set type: genes differentially expressed after treatment with a drug or compound
Resource: https://clue.io/

Up-regulated or higher (158):
RABGAP1L, NRCAM, STK38, SAT1, LAMP2, MATN2, ST6GALNAC2, HPGDS, GSTM3, NFIL3, SOX2, KIFAP3, ATP1B1, EPHX1, NFKBIA, GOLGA8B, ANXA4, ASPN, ABLIM1, GBP2, PPIC, LMBRD1, C1R, ALDH6A1, ID2,
PLAGL1, HSPG2, MAF, RABAC1, GOLGA8H, CFB, DGLUCY, NUPR1, MAGED2, SULT1A1, POLI, GSTA4, ANXA9, LTBP3, LMOD1, C1S, CCN3, PTN, PGGHG, GPNMB, FOLR1, SERPINF1, HCFC1R1, GATA6, H1-2,
TNFSF10, EFNA1, MXI1, COL21A1, PDGFD, MFAP3L, AHNAK2, PDGFC, HLA-DRA, HOOK2, TPP1, STAT3, TM7SF2, NOTCH1, CITED2, GAS1, MEF2C, PDZRN3, TRIM2, SELENOP, OSBPL9, SLC39A6, ADCY9, SOX4, SLC50A1,
SH3BGRL, HLA-E, NOL3, MTSS1, SMARCD3, GJA1, TNNT1, ATF3, SLC6A8, LIMK2, GSDMB, JUN, SCGB1D2, H2AC6, AHNAK, TSPAN31, WFDC1, HLA-DRB1, IDUA, TTC39A, FCGBP, COL18A1, SPATA20, SPON2, SCRG1,
CAPN1, YPEL5, ATP2B4, DDR1, PYCARD, CDK5RAP3, BST2, PIR, CRYAB, FEZ1, DCN, SLC35E2B, CD74, DMPK, TPSAB1, METRN, GPM6B, NEAT1, OSR2, FAM8A1, NCAM1, FOXO4, FDXR, OBSL1, ATP1A2,
MUC1, PBXIP1, CTSA, IRF9, PDLIM1, C14orf132, TXNIP, ORAI3, DNAJB2, MXRA5, BTBD3, TGFBR3, SCGB2A1, MVP, LAMP1, HLA-DPA1, JUP, CDKN1C, CBLB, LAMB2, RAB9A, IFITM1, HMGCR, PDCD4, STON1,
H2BC5, C1RL, ACKR3, CFD, TPSB2, TP63, TSC22D3, RARRES2

Down-regulated or lower (196):
ZWINT, SLC20A1, CDCA8, TACC3, MCM2, ACOT7, STX1A, EBNA1BP2, NCAPG2, PHLDA2, TSPYL5, PLK1, NET1, GDF15, DUSP6, FCN1, CDC45, DCBLD2, FOSL1, CDC6, EFHD2, TLR4, PBK, S100A9, EIF4E,
GINS2, FABP5, HSPA8, CENPA, RANBP1, NPY, GPRC5A, ATAD2, SRSF3, PPARG, PCLAF, UBE2S, TFAM, CDKN3, PTGES3, HMGB1, UCK2, SMC4, CEP55, TPX2, ECT2, CDC25A, CIT, PAICS, RFC2,
AURKB, CEACAM1, SRSF7, DUSP4, AMD1, SMAGP, SPRY4, VRK1, FEN1, HJURP, CYP1B1, AGTR1, DTL, KIF23, PNP, PFKP, CKS2, BOP1, SPTAN1, GTSE1, RACGAP1, BIRC5, CCND1, HES1, SCML1,
PRPF4, ENC1, UBE2C, LIG1, NNMT, RUBCNL, HMGA2, CENPN, LAMP5, NEK2, UPP1, PA2G4, MYBL2, RGS4, SRM, DBF4, CPVL, LMNB1, STK17A, NETO2, FGFR1, RFWD3, CDC25B, DLGAP5, MAK16,
IGHM, CSE1L, ANXA3, PDSS1, TYMS, AQP3, MTHFD2, CCNA2, IGFBP3, POLE2, TCL1A, MCM4, CHORDC1, NRGN, RAPGEF5, ID1, KIF14, IER3, MYBL1, NEIL3, NCAPG, MGLL, ASF1B, EIF4EBP1, HSPH1,
ASPM, FANCI, MCM7, TRIP13, CENPE, CDK1, SPC25, MCM5, HNRNPAB, STC1, TTK, CST1, SLC43A3, INHBA, CD24, KRT18, PMAIP1, DNAJC9, NT5E, DKC1, PRC1, CKS1B, HSPA6, RFC3, DKK1,
RAD51, LMNB2, HMGB2, FBXO21, HMGA1, SHCBP1, FBP1, EPHA2, CDC20, TMPO, MKI67, FN1, TXN, KIF11, MLLT11, PHLDA1, DDX21, ANP32E, NOLC1, SPRY2, ID3, DSCC1, STMN1, GAL, GINS1,
CCNB1, RRM2, FOXM1, TOP2A, YKT6, EXO1, CXCL1, MCM10, ITGB5, POLR1G, DUSP5, CDCA3, CENPF, ETV1, ETV4, AURKA, NOP16, NUSAP1, HBEGF, TM4SF1, MAD2L1

Gene set: LJP005 A375 24H-PD-0325901-1.11
